TCTA
Homo sapiens, Harmonizome dataset LINCS L1000 CMAP CRISPR Knockout Consensus Signatures

T-cell leukemia translocation altered.  (NCBI Entrez Gene Database, 6988)

Link: https://ncbi.nlm.nih.gov/gene/6988
Set type: gene perturbation
Association: gene-gene associations by differential expression of gene A following perturbation of gene B
Measurement: gene expression by L1000 assay

Increased expression (250):
GAPDH, ARNT2, CYP4B1, NVL, FGG, BTG1, GRB7, CD40, HSPA1A, S100P, CA2, TUBB2A, SEC62, RBMS1, COCH, ADAM10, BAMBI, IGFBP2, PIK3CA, RGCC, HSPA2, MYO1B, ZNF281, CXCR4, FGB,
FKBP4, DENND1B, MX1, PLA2G4A, ASS1, PRAME, EPHX1, HSPE1, AKR1C2, ZNF195, BIK, WSB1, SHC1, SGCE, CA12, APOD, CRABP2, THSD7A, ALOX5, VEGFA, TUBB2B, S100A8, AUTS2, TESK1, GPNMB,
TRIB3, EGFL6, KYNU, DNMT3A, BPHL, CEACAM6, CYP1B1, EPS8, IFI27, PAX5, LITAF, RPP38, GLUL, CD200, AOPEP, EXOC5, FOXO1, XIC, FLRT3, FGA, SNX13, NFE2L2, CHN1, POU2AF1, IL1R2,
HSPA4, IFNGR1, KLF6, PLAAT3, CAV2, CITED2, GSR, PPP1R16B, EFHD1, E2F5, CTSA, TOX3, LRRFIP1, BRD4, MTUS1, ORC1, PEG10, EIF2AK3, CFD, HACD3, SYNGR3, FADS3, TFPI2, LAMP3, MYC,
GTF2I, EIF4G1, UFC1, CCL20, DAXX, POLR2J, HCRT, CD74, WT1, MAIP1, IFI44L, DSP, STK39, EGR1, NMD3, CTSH, ZNF277, SLC2A6, INAVA, HOXB2, TANK, IPO13, ENAH, GADD45A, RAB9A,
CTTN, EIF2S3, ATF4, FGFR2, LAMB1, AKAP9, BID, SNAPC3, AKR1C1, CST1, SINHCAF, CLMN, GCNT3, MTX2, NOTCH3, TMPRSS4, SLC31A2, EPAS1, HMOX1, GULP1, DNAJC2, MCL1, S100A9, INPP4B, RETREG1,
POPDC3, SHB, ZNF43, CEMIP, CMAHP, CCL2, QRSL1, GNAS, CCNG2, GSN, RAPGEF5, LEPROT, CCL14, HYAL1, AREG, NFKBIA, MRPL18, DCLRE1C, NINL, LPAR6, CIAO3, MOB4, GSDMB, RIMS3, WASL,
SLC38A1, CALB1, NAXD, NDUFV2, ATG5, HSPA9, ABCC3, RAB5C, INHBB, CTSZ, CYB5A, ISG20, WDR26, PTPRK, DCLK1, CS, CD19, CHEK1, NUPR1, ISG15, LYRM2, HOXC10, DMTF1, DUSP12, OSBPL9,
CERS2, PKD1P1, ATF3, HSPA6, ZFP36L1, CLEC5A, SLC7A11, SCNN1A, GNA13, UCP2, PRNP, TPD52L1, TPM4, PTK2B, NQO1, MBNL2, CD2AP, DIPK1A, EIF5B, DSTN, DBT, CXCL10, CPM, IRF9, RGS3,
CSNK1G3, CAV1, COMT, PLVAP, RARRES2, DGKD, ZNF232, OSBPL10, LAMB3, HSPD1, RSRC2, ANXA4, AHCYL2, C21orf91, ITGA6, SIGMAR1, FDX1, MARCHF7, SLBP, PGAP3, PRTN3, BCL2L11, SERINC1, NIT1, DNAJA1

Decreased expression (250):
MAP7, DLK1, SERPINE2, HOPX, SERPINA1, SPINK2, SFRP1, AMD1, CPVL, PDGFRA, RGS4, NPR3, GLIPR1, NTRK2, SRGN, CLU, PLXNC1, PTTG1, CDH3, PRKACB, PTP4A2, RHOBTB3, KIF20A, PLA2G2A, QKI,
TMEM38B, CXCL14, CCNF, PDLIM3, FMO2, LGALS1, SCD, PSMD10, CASP10, PDZK1IP1, CXCL12, HERC5, PBX1, EFHD2, BASP1, PIP4K2A, AKR7A2, NOTCH2NLA, ADGRE1, PROM1, MAP3K5, MBOAT7, HNRNPH2, WFS1, XYLT1,
NOTCH2, ZDHHC6, PITX3, PTPRD, UBE2S, FSTL1, PCSK1, ZNF185, DCXR, IKBKE, MYBL1, TFF3, ELOVL6, TRMT5, SERPINB6, ENC1, CILP, KLHL21, EPHB2, FAM30A, CKS2, LIPG, CDC20, LMO2, BIRC5,
PRUNE2, SPEN, SUB1, LMNB2, ITM2A, PRDX4, CDCA4, MCUB, DIO2, JADE2, KANK2, RPS4Y1, KLF10, TOMM34, UBP1, PRC1, TMSB15A, CBR3, NANOG, SPCS3, LCN2, GLB1, AGTR1, MBL2, CD48,
SLC27A2, P4HTM, CEP55, SACS, TJP2, SYNE1, KRT23, CST3, GPC3, GAS1, NRIP3, ARMCX6, FST, CDC42EP3, IKZF1, RPA3, BCL11A, ADD3, CLCN3, TMEM165, ACSL5, EMP3, TLE4, PDZRN3, UBR7,
SNCA, PTK2, CHEK2, PIM1, ENG, ELK3, CD300A, ATP8A1, CYBB, HADHA, LGR5, MCUR1, CGA, ABHD2, VPS13A, ERLIN2, MYBPC1, TUBA1A, LDB2, DLGAP5, MLEC, LYZ, NPTX2, QDPR, ENPP1,
BNIP3, LIG1, PIH1D1, DACH1, RGS5, TAF15, AKAP7, PPP3CB, LXN, EFNB2, PART1, FJX1, SEC61A1, MYL6B, BUB3, GYG1, KIF4A, ASCL1, VWA5A, ANXA6, GOLPH3L, NT5DC2, RAP2B, PEG3, GCA,
ADCY3, HMGB3, GSTO1, ZBTB20, CCDC47, PRIM1, GOLGA8H, FASN, ANXA5, FBLN5, UBE4B, ZBTB18, PRKAR2A, FAM111A, KCNE4, GRIA2, FOXM1, TMEM158, AXL, CCNB2, AURKA, TSLIG3A, SELL, DMD, HMMR,
FBN2, SLC7A1, YKT6, CTSK, COQ2, TLR4, DMBT1, HEPH, ECI2, TLCD3A, ANP32E, ALCAM, FBXO11, TMOD1, NFASC, PURA, CSRP1, OLFM4, SRPX, PPP1R12A, RAPGEF2, DDAH1, ACE2, TACC3, GALNT10,
HSD17B11, TENT5C, RMI1, LAMP2, ID4, TMEM14A, NES, SLC25A37, DGKZ, TAF5, H2AX, PI3, CD36, VBP1, PDE1A, DCUN1D4, BEX3, FGL2, LRP2, NR1D2, USP48, C1R, HSDL2, ANO10, RFK
